BRD-K19220233_-666_MCF7_6.0_h_10.0_um
Homo sapiens, Harmonizome dataset LINCS L1000 CMAP Signatures of Differentially Expressed Genes for Small Molecules

Set type: small molecule perturbation
Association: gene-small molecule associations by differential expression of gene following small molecule perturbation
Measurement: gene expression by L1000 assay

Increased expression (48):
1060P11.3, AEBP1, ALCAM, ALDH5A1, ANXA1, AP3S1, ARL4C, CAV1, CAV2, CCN2, CFB, CPM, DDX3Y, DKK3, DPYSL3, EIF1AY, EMP1, EPAS1, FABP1, FGFR3, FHL1, FST, GIPC2, GPM6A, HSPG2,
ID4, KCNJ2, MAOA, MSN, NLRP2, P3H2, PCK1, PKP2, PRAME, RAPGEF5, RCBTB2, RUBCNL, SCGB1A1, SEMA3A, SERPINA3, SLC16A1, SPARC, SRPX, STEAP1, THBS2, TMSB15A, TPSAB1, ZNF532

Decreased expression (127):
ABL1, ACBD3, ADNP, ATF5, AURKA, BAG3, BAG5, BAMBI, BLCAP, CANT1, CCL19, CCNA2, CCNF, CDC25A, CDC25B, CDC42EP4, CEBPA, CHERP, CHSY1, CKS2, CLP1, COIL, CSTF1, CXCL12, CXCL9,
DBF4, DDIT4, DDX28, DDX39A, DNAJB1, ESR1, FASTKD5, FBXO34, FEN1, FOXO3, GABPB1, GATA3, GCH1, GINS1, GRWD1, GTPBP4, HEXIM1, HOXA5, HSPA1A, HSPH1, IER5, IGF1R, IMP3, INSIG1, ISG20L2,
JMJD6, JPT1, KIN, KPNA2, LMO2, LXN, MAPK6, MCM10, MED17, MSH6, NET1, NGDN, NOL11, NOP56, NRIP1, NUP58, NUP62, NUP85, NXT1, PARP2, PATZ1, PDGFA, PELO, PFKP, PIGC,
PIK3R1, PLK2, POLG2, POLR1C, POLR1D, POP7, PPIF, PPM1D, PROM1, PSMD12, PTRH2, RABIF, RAE1, RANBP2, RANBP6, RBM12, RBM15, RNF138, RNMT, RRP1B, SCAF8, SFN, SLC19A2, SLC25A44, SLC30A1,
SLC38A2, SLC61A1, SLC6A14, SMG8, SMURF2, SOX4, TACSTD2, TBP, TBPL1, TCN1, TEX10, TGIF1, THAP11, TIPARP, TOB1, TOB2, TSC22D2, TSKU, TUBA4A, TUBD1, TXLNA, TXNDC9, UBE2S, VCPKMT, YTHDF1,
ZBTB1, ZBTB11
